Organism: Homo sapiens
Source: Harmonizome dataset Tahoe Therapeutics Tahoe 100M Perturbation Atlas
Set type: drug perturbation
Association: gene-drug perturbation associations by differential expression of gene following drug perturbation
Measurement: gene expression by RNA-seq

Increased expression (100):
AKAP12 ARHGAP26 HSP90AB1 MT2A PLOD2 SPTBN1 SMAD3 CRIM1 ITGA2 HNRNPA1 FNDC3B NPM1 MT1X KYNU TXNRD1 SOD2 FAM107B STAT1 PABPC1 GPRC5A EEF2 STC1 DCBLD2 LDHA ASPH
TOP2A NAMPT CYP24A1 EFNA5 PDE4D HSPD1 KLF6 KLF7 BIRC3 TRIO IMMP2L FGD6 MYH9 CXCL8 HIF1A BASP1 ITGB1 NEDD4 RB1CC1 EIF4G2 ERRFI1 ELL2 SET RPL26 EREG
NRIP1 MYOF DSCAM CENPF NAP1L1 HSPA8 EZR ANGPTL4 RUNX1 KDM7A MKI67 TNFAIP3 SERPINE1 EEF1A1 HNRNPA2B1 ANXA1 SMYD3 RNF213 DST RIGI NCOA7 PALM2AKAP2 DDX60L GRAMD1B EIF2AK2
YBX3 ATP1B1 WWOX PRKDC DOCK4 ANLN TNIP1 BMAL2 P4HA1 PTGS2 PCNX1 ARL5B IPO7 SLTM PDE10A AGFG1 COXFA4L3 YWHAE RPS2 RTN4 PNRC1 SLC6A6 NR3C1 CKAP5 SFTPA2

Decreased expression (100):
TMSB10, GAPDH, ACTG1, IGFBP3, IGFBP4, RPS6, FTL, TPT1, KRT81, VIM, P4HB, PTMA, NDRG1, GFPT1, RPS16, POTEF, HSPA5, ZCCHC7, RPS23, RPS29, PKM, S100A6, RPS13, RAB1A, PARD3,
ZSWIM6, RPL35A, COPA, RPL37A, RPL28, ACBD3, WASF2, RPL31, S100A10, HSP90B1, MDM2, RPS27A, EIF1, RPS11, SP100, VCL, KCNMA1, AUTS2, RPS24, SETD5, DOCK5, RPS19, AKR1C2, IARS1, GOLGB1,
INTS6, HSPA9, RAP1B, SHANK2, PPIB, GOLGA4, UBC, HERC4, PALLD, NFAT5, TNS3, SLCO1B3-SLCO1B7, HLA-B, RPL38, LTBP4, PFN1, MON2, RABGEF1, COPB1, TPM4, RPLP2, RPL13A, HM13, FBXO11, RCOR1,
TRPC4AP, DSTN, NLK, ERGIC1, UPP1, GOSR1, PDLIM5, RALA, CUX1, IGFBP1, ENO2, ASH1L, MAP1LC3B, EIF2AK3, VDAC1, RPL8, HIP1, HDGF, USP47, MKLN1, TAF15, ST6GAL2, AADAC, RPS27L, ARL4C

Set: Erdafitinib _A549
Erdafitinib perturbation in A549 cell line (Tahoe Therapeutics)
